Angiotensin II Human-0.72 mg/kg in Saline-Rat-Heart-3d
Rattus norvegicus, Enrichr library DrugMatrix

Set type: genes differentially expressed in rat or human cells and tissues after a compound
Resource: https://ntp.niehs.nih.gov/drugmatrix/

Up-regulated or higher (325):
Dennd5a, Tyrobp, Ttc1, Flna, S100b, Tmem252, Cipc, Diaph1, Sorbs1, Bri3, Alas2, Tsc22d3, Wsb2, Tmem50a, Ankrd13c, Cpeb4, G3bp2, Ciao2b, Fbln2, Cox5a, Rpl10, Snx5, Ddx6, Cavin3, Pde2a,
Tmed7, Prkd2, Adamts1, Elp2, Hbs1l, Mlip, Ciapin1, Tns1, Fam174a, Pdlim1, Bpgm, Cdc42ep4, Babam2, Sesn1, Etnk1, Depp1, Sparc, Wbp1l, Hnrnpm, Sorbs2, Prelid1, Sdhd, Ubl3, Tpd52l1, Apoo,
Kcnk3, Cdc50a, Fundc1, Immt, Plat, C1qbp, Ndufb11, Aifm1, Mfge8, Mypn, Mfn2, Uba2, Map4k3, Purb, Secisbp2l, Trappc13, Mfap5, Ccdc80, Dst, Rbpms, Prodh1, Rrp7a, Arf4, Adora3, Psme2,
Thbs4, Plod2, Marchf6, LOC690109, Myh9, Cnp, Tob2, Palm2akap2, Ola1, Cpt1b, Tnc, Zeb1, Acaa2, Nek9, Itpa, Cisd1, Ube2f, Lmcd1, Notch2, Myo9b, RT1-DMb, Atp1b1, Cops4, Tmcc2, Rps11,
Fmnl3, Cryab, Slc25a4, Rps15, Ppp1cb, Anxa1, Tnfrsf12a, Mrps7, Emc10, Lgals3bp, Stat3, Ptgr1, Rhoc, Ube2j2, Ctla2a, Pan3, Gfpt2, Get4, Gpnmb, Fam107a, Schip1, Rab11a, Cdkn1a, Fam120a, Hmga2,
Arrdc2, Mfn1, Med1, Cib1, Kmt2c, Mdh2, Mtus1, Ndel1, Cebpd, Ddit4l, Ube2b, Xirp1, Pgam1, Lypla1, Psmd2, Cdk11bl1, Cd14, Klhl41, Postn, Tgm2, Alpk3, Ppp1r3c, Arl6, Gda, Ccn2,
Gpcpd1, LOC120101643, Dusp7, Dusp2, Adamtsl4, Agrn, Cd53, Tagln, Popdc2, Baiap2, Ramp2, Tpm2, RGD1561181, Pdk4, Glul, Hrg, Glod5, Mrpl28, Abi3bp, Lyve1, Prph, Pnpla2, Mrpl54, Clec4a3, Ptpn11,
Ybx3, Usp14, Tcp11l2, Ap1s2, Ndufa10l1, S100a4, Dync1li2, Txn1, Acadl, Paqr6, Man1c1, Slc7a6, Cblb, Nlgn2, Xab2, Itm2c, Gpc1, Sec11a, Nsmaf, Wdr13, Hspb6, Cnot10, Mrps12, Mavs, Cstb,
Use1, Bzw2, Ldhal1, Babam1, Dcn, Ddx50, Rbp1, C1qc, Ctss, Resf1, Plpbp, Clybl, Rbm39, Kcna2, Dsp, Stk10, Hmgn3, Snw1, Col5a1, Eln, Klf9, Sh3bgr, Zfx, LOC100125365, Fth1,
Bzw1, Actn2, Vps51, Vim, Pabir1, Ndufa5, Lgals3, Dot1l, Vdac3, Ndufs7, Alkbh3, Col4a5, Ephx2, Rps8, Snrnp27, Pyroxd2, Rbbp6, Pfdn1, Atp5mc3, Slu7, Ppp4r1, Pdp1, Dlat, Myh11, Ece1,
Csrp3, Rnf19a, Inhbe, Htra3, Hmox1, Golga4, Poglut3, Anxa5, Mxd4, Atp5f1c, Snx3, Banf1, Urod, Rpl6, Gfm1, Cd63, Cdh13, Pecr, Bpnt1, Hrc, Pgap6, Ppfibp1, Iars1, Pdlim3, Tfam,
Tcp1, Nap1l4, Stard7, Prkar2a, Lmod2, Cycs, Adsl, Phb2, Sparcl1, Ufsp2, Ctsf, Spsb1, Rexo2, Tagln2, Fhl1, Stt3b, Sult1a1, Cox14, Rab11fip5, Mrpl32, Loxl1, Rapgef5, Tln1, Dab2ip, Anp32e,
Cert1, Atp6ap2, C7h8orf82, Gabarap, Eif5, Gbe1, Rpl39, Timm8a1, Tjap1, Col6a3, Mgp, Vegfa, Ifngr1, Gadd45a, Lypla2, Per1, Pcolce, Npm1, Trnt1, Hprt1, Enc1, Tspan3, Chmp5, Ivns1abp, Arhgap21

Down-regulated or lower (275):
Acadm Acads Acadvl Acat1 Acsl1 Acta1 Acta2 Adprhl1 Akap1 Akap17a Akr1b1 Akt1 Akt2 Alas1 Amfr Anapc11 Arl8b Armc10 Asic3 Atp5f1a Atp5f1d Atp5mc2 Atp5mf Atp5pb Bag3
Bag6 Bola1 Bsg Btf3 Btg2 C13h1orf115 C20h6orf136 Camk2n1 Casq2 Cav1 Cavin1 Cavin2 Ccng1 Cd36 Chchd3 Chpt1 Chst10 Ciao2a Cidea Cisd3 Ckm Clic5 Clpp Copz1 Coq10a
Coq7 Cox17 Cox6a2 Cox7a2l Cox7b Cox8b Crat Csde1 Ctdsp1 Cuta Cybc1 Ddx1 Dek Dennd2b Dhrs7c Doc2g Dusp8 Echs1 Eci3 Eef1b2 Egln3 Ehd2 Ehd4 Etf1 Etfb
Faap24 Fabp4 Fahd2a Fam89b Fbxw5 Fech Fhl2 Folr1 Fos G0s2 Gja1 Got2 Gstp1 Guk1 Gypc H2az2 Habp4 Hadh Hcfc1r1 Hhatl Hibadh Hikeshi Hk1 Hspa5 Hspa8
Hspb8 Hspe1 Ibsp Id3 Idh3g Ier2 Igfbp5 Inpp5a Itgb1bp2 Jun Junb Kank1 Kansl2 Kars1 Kiaa1191 Klf4 Klf6 Kmt2b Lamp1 Lamtor2 Lamtor4 Laptm4b Ldha Ldhb Lgals1
Lhfpl6 LOC685548 Lrpprc Ltbp4 Macrod1 Maf1 Map2k5 Mbtps1 Mccc1 Mcrip2 Mdh1 Mlycd Mmp15 Mpc1 Mrpl27 Mrpl41 Mrpl42 Mrpl45 Mrps14 Mrps16 Mrps9 Mybpc3 Myl3 Mylk3 Naxe
Ndufa3 Ndufaf3 Ndufb10 Ndufb5 Ndufb7 Ndufb8 Ndufs2 Ndufs6 Ndufv2 Nipsnap1 Nit1 Nnt Nop53 Nop58 Nr2f6 Nrep Nsa2 Nudt3 Nudt4 Obscn Oxa1l Pacsin2 Pcbp1 Pccb Pcsk7
Pdk2 Penk Pfkm Pgp Phlda1 Phldb1 Phospho1 Pklr Pla2g5 Plk2 Pln Plpp3 Plpp7 Plxnd1 Pmvk Pnrc1 Pole4 Polr2i Ppp1cc Ppp1r18 Ppp2r1b Prdx2 Psmb3 Psmc2 Psmd4
Psme1 Pts Qki Rab3a Raly Ran Rangrf Rbm18 Rd3l Retsat Rgs5 Rnf7 Rnpep Rpl12 Rpl23 Rpl29 Rpl32 Rps10 Rps17 Rps6 Rrad Samm50 Scp2 Sdhb Selenof
Selenop Sert1 Slc12a7 Slc25a3 Slc25a30 Slc2a4 Slc35f5 Slc38a2 Sln Smad5 Smpd1 Smtn Snapin Sod1 Sod2 Sox4 Spink8 Spop St3gal6 Stx4 Suclg1 Sumo3 Sypl1 Tbca Tcea3
Tfrc Tle5 Tmem126a Tmem134 Tmem222 Tmem38a Tnfsf12 Tnni3 Tnni3k Tpm1 Tpm4 Tpt1 Trim35 Tsen34 Tuba1b Tubb4b Ubqln4 Ugp2 Uqcrc2 Vdac2 Vegfb Ybx1 Ywhag Zfand6 Zfp36
